Set: PDHA1
Organism: Homo sapiens
Source: Harmonizome dataset CM4AI KOLF21J CRISPRi Gene Perturbation Atlas
Set type: gene perturbation
Association: gene-gene perturbation associations by differential expression of gene A following perturbation of gene B
Measurement: gene expression by RNA-seq
pyruvate dehydrogenase (lipoamide) alpha 1. The pyruvate dehydrogenase (PDH) complex is a nuclear-encoded mitochondrial multienzyme complex that catalyzes the overall conversion of pyruvate to acetyl-CoA and CO(2), and provides the primary link between glycolysis and the tricarboxylic acid (TCA) cycle. The PDH complex is composed of multiple copies of three enzymatic components: pyruvate dehydrogenase (E1), dihydrolipoamide acetyltransferase (E2) and lipoamide dehydrogenase (E3). The E1 enzyme is a heterotetramer of two alpha and two beta subunits. This gene encodes the E1 alpha 1 subunit containing the E1 active site, and plays a key role in the function of the PDH complex. Mutations in this gene are associated with pyruvate dehydrogenase E1-alpha deficiency and X-linked Leigh syndrome. Alternatively spliced transcript variants encoding different isoforms have been found for this gene.[provided by RefSeq, Mar 2010] (NCBI Entrez Gene Database, 5160)

Increased expression (241):
SPEF1, GABRA1, MYH7B, P2RY11, TGM6, FOXP3, IFI16, LRRC56, ADGRE3, PENK, SLC25A41, TMPRSS5, NECAB2, DRD1, NTRK1, PRB3, SLC6A17, SLC10A4, LURAP1L, KCNA7, TRPV3, OR11A1, H4C12, CPHXL, RASL11A,
FNTB, LRRC41, PEAR1, SLC6A7, FCRL5, PECAM1, PDE6C, HAUS6, SFTPB, UPK3B, TREML1, XPNPEP2, TNFRSF6B, DDX27, TPBGL, ZAP70, TMC2, PTOV1, SLC22A16, PRB1, MAP3K7CL, SLC5A9, OR2B6, OR10A6, OR10A4,
PRELP, CCL5, GJB4, SPINK4, ASPDH, CACNA1E, OR8A1, SUN3, OR5B12, SLC26A9, GPR55, SACK1A, WDR87, GRIA2, LBHD1, SPMIP10, ERBIN, PLG, LTB4R2, CLDN14, PNLIPRP2, FOXN4, TAF9B, PDF, CEACAM8,
RSPH4A, STYXL2, TENT2, ODAD1, SPEGNB, CPNE8-AS1, CSP2, NOTCH2NLB, SPMIP3, LOC124903233, CTXND1, SPATA46, CFAP119, DERPC, CFP, USP44, GATA3, OVOL3, FCGR2B, CLIP4, NXPE1, PTPRB, PTPRQ, LIPK, OR2A5,
OR2A1, LOC390937, TLR6, ADGRG1, CFAP43, CLEC6A, ABCB11, SLC35A2, ZAR1L, ALG10B, WIPF2, S100B, CDKN2A, TMEM179, NPFF, ELAVL4, LRRC46, TREH, CLEC4D, HUS1B, CYS1, TRIM55, PCDHGA7, AGXT2, DHH,
PPP1R14D, TMED6, SPATA4, SLC7A9, MYF6, ZSCAN4, EDN3, CDC20B, FATE1, AQP7, CRYBB3, NOX1, LCN1, ZNF81, KLK11, EGR3, SH2D1A, CYP2D6, DEFB135, NMBR, PLA2G2C, LMX1B, CEND1, CNGB1, GOLGA8K,
CD27, PGR, HIGD2B, HK3, PRR35, CTXN2, ITGA10, CLEC9A, HTR1B, DLX2, PLAC8, IP6K3, OR52N4, WNT7A, ICAM5, LOC102724877, TMIGD2, STAP1, LIMS3, CLCF1, BTBD16, TEX35, PXT1, MT1H, USP39,
GCM2, SPDEF, SMCO3, TMEM86A, LAMP3, RTN4RL1, TSKS, IL12B, NR2E1, BARHL2, NPPA, SPACA3, STEAP4, ABCA4, CCDC57, DYTN, ZNF471, SERPIND1, ESAM, CPO, GPR146, TMEM278, VCX3A, BRDT, UBXN6,
NUDT2, NAV3, AAAS, PFN4, TMEM132E, TAPT1, SMTNL2, GPR34, DUSP28, MRPS7, ARHGDIG, RSF1, BRAT1, AIP, MRPL22, SEC24D, SPINK2, DNAJC4, DNHD1, RIMKLB, CTSZ, TMEM143, C1orf210, L3MBTL1, BMP2K,
TTYH3, ACTR3, RFX2, WBP4, TRIM41, NAA15, GZF1, ACOX3, PTPN21, ZWINT, MTDH, GORAB, DDX11, RHOBTB3, GEM, PPP1R14A

Decreased expression (111):
GALNT17, CCDC102B, BRD3, ACOX2, SMPDL3A, KCNA3, MMP21, OR2A14, EYA4, NSFL1C, SPAG6, LGR6, KIF15, RALY, TMEM45B, GRAP2, TCF4, LAMP5, GSK3B, TMEM234, COX7A1, CPLX4, FLT3, VWA5B1, SLC46A2,
ECT2L, ZFP57, WNT3A, PVRIG, RASA4B, GABRA4, TRPV2, RGPD4, TTLL9, MMP23B, PBX1, POU3F4, DENND2D, KLK8, EMP1, FBXL22, KCTD18, FMO2, CPHXL2, DEPP1, OPRL1, ALX4, SPACA9, SEL1L2, PDHA1,
PYCR1, ADAP1, KLF8, TNNC1, PLRG1, OR56A1, NYNRIN, MRPS27, HSPB2, SYPL2, EIF4ENIF1, AMIGO1, SIM1, ZNRD2, KCNE5, COPZ1, PKN2, CHST1, PLS3, SF3A1, UAP1L1, AARD, OSTF1, KLF6, CHCHD1,
PDHX, ATIC, ZNF664-RFLNA, EML4, RABL3, SREK1, DSEL, UBXN2A, KCNB2, UBALD2, FASTKD3, RIC8A, KCTD17, RBM22, SYT14, TMEM242, GKAP1, TENM3, OPA1, YEATS2, LAGE3, UFC1, NTM, NALF2, ANKRD23,
TOP1MT, PNPLA5, EOLA2, ELL3, PRSS3, KCNAB3, BNC1, TADA1, UQCC3, TRPM6, CHCHD3
